Gene list: LJP006 HME1 24H-sirolimus-3.33
Species: Homo sapiens
Database: Enrichr library LINCS L1000 Chem Pert
Set type: genes differentially expressed after treatment with a drug or compound
Resource: https://clue.io/

Up-regulated or higher (72):
- COL4A2 (collagen type IV alpha 2 chain)
- GREM1 (gremlin 1, DAN family BMP antagonist)
- TRD (T cell receptor delta locus)
- TUBA1A (tubulin alpha 1a)
- FEZ1 (fasciculation and elongation protein zeta 1)
- CD1B (CD1b molecule)
- CCN2 (cellular communication network factor 2)
- CCR7 (C-C motif chemokine receptor 7)
- PLAU (plasminogen activator, urokinase)
- TPM1 (tropomyosin 1)
- CD55 (CD55 molecule (Cromer blood group))
- SCGB1D2 (secretoglobin family 1D member 2)
- IRS2 (insulin receptor substrate 2)
- IGF2BP2 (insulin like growth factor 2 mRNA binding protein 2)
- TCF4 (transcription factor 4)
- COL4A5 (collagen type IV alpha 5 chain)
- SPOCK1 (SPARC (osteonectin), cwcv and kazal like domains proteoglycan 1)
- PLAUR (plasminogen activator, urokinase receptor)
- LY75 (lymphocyte antigen 75)
- TRDV3 (T cell receptor delta variable 3)
- PIP (prolactin induced protein)
- RGS4 (regulator of G protein signaling 4)
- TUBB6 (tubulin beta 6 class V)
- TGFBI (transforming growth factor beta induced)
- SCGB2A2 (secretoglobin family 2A member 2)
- DNAJB2 (DnaJ heat shock protein family (Hsp40) member B2)
- AXL (AXL receptor tyrosine kinase)
- RGS10 (regulator of G protein signaling 10)
- PALLD (palladin, cytoskeletal associated protein)
- DKK1 (dickkopf Wnt signaling pathway inhibitor 1)
- FGB (fibrinogen beta chain)
- MARCKS (myristoylated alanine rich protein kinase C substrate)
- TNFSF10 (TNF superfamily member 10)
- THBS1 (thrombospondin 1)
- CSRP2 (cysteine and glycine rich protein 2)
- SQSTM1 (sequestosome 1)
- LAMC2 (laminin subunit gamma 2)
- CD1E (CD1e molecule)
- P3H2 (prolyl 3-hydroxylase 2)
- SERPINA3 (serpin family A member 3)
- OPTN (optineurin)
- PPFIBP2 (PPFIB scaffold protein 2)
- SERPINB9 (serpin family B member 9)
- CHPT1 (choline phosphotransferase 1)
- BTG1 (BTG anti-proliferation factor 1)
- BIRC3 (baculoviral IAP repeat containing 3)
- CX3CR1 (C-X3-C motif chemokine receptor 1)
- KRT17 (keratin 17)
- GALC (galactosylceramidase)
- CD24 (CD24 molecule)
- BASP1 (brain abundant membrane attached signal protein 1)
- LBH (LBH regulator of Wnt signaling pathway)
- ABCA1 (ATP binding cassette subfamily A member 1)
- FST (follistatin)
- LAMA3 (laminin subunit alpha 3)
- G0S2 (G0/G1 switch 2)
- COL4A1 (collagen type IV alpha 1 chain)
- IL1B (interleukin 1 beta)
- CCND1 (cyclin D1)
- H1-10 (H1.10 linker histone)
- EFS (embryonal Fyn-associated substrate)
- PTX3 (pentraxin 3)
- DUSP4 (dual specificity phosphatase 4)
- RELB (RELB proto-oncogene, NF-kB subunit)
- GATA3 (GATA binding protein 3)
- PEA15 (proliferation and apoptosis adaptor protein 15)
- CYP1B1 (cytochrome P450 family 1 subfamily B member 1)
- GALNT7 (polypeptide N-acetylgalactosaminyltransferase 7)
- CRIM1 (cysteine rich transmembrane BMP regulator 1)
- EGFR (epidermal growth factor receptor)
- RTN1 (reticulon 1)
- TMSB15A (thymosin beta 15A)

Down-regulated or lower (51):
- AKR1C3 (aldo-keto reductase family 1 member C3)
- ALDH3A2 (aldehyde dehydrogenase 3 family member A2)
- AUTS2 (activator of transcription and developmental regulator AUTS2)
- C1QBP (complement C1q binding protein)
- CCT2 (chaperonin containing TCP1 subunit 2)
- CFI (complement factor I)
- CPA3 (carboxypeptidase A3)
- CREB1 (cAMP responsive element binding protein 1)
- CXCL9 (C-X-C motif chemokine ligand 9)
- CYP2J2 (cytochrome P450 family 2 subfamily J member 2)
- DDIT4 (DNA damage inducible transcript 4)
- DKC1 (dyskerin pseudouridine synthase 1)
- GUCY1A1 (guanylate cyclase 1 soluble subunit alpha 1)
- HMGCS1 (3-hydroxy-3-methylglutaryl-CoA synthase 1)
- IDH3B (isocitrate dehydrogenase (NAD(+)) 3 non-catalytic subunit beta)
- IGHD (immunoglobulin heavy constant delta)
- IGHM (immunoglobulin heavy constant mu)
- IGKV1-5 (immunoglobulin kappa variable 1-5)
- IGKV3-20 (immunoglobulin kappa variable 3-20)
- IGL (immunoglobulin lambda locus)
- IGLJ3 (immunoglobulin lambda joining 3)
- IGLV2-23 (immunoglobulin lambda variable 2-23)
- IGLV3-19 (immunoglobulin lambda variable 3-19)
- INSIG1 (insulin induced gene 1)
- IRAK1 (interleukin 1 receptor associated kinase 1)
- KRT13 (keratin 13)
- LRRC17 (leucine rich repeat containing 17)
- MSMO1 (methylsterol monooxygenase 1)
- NEB (nebulin)
- NOP56 (NOP56 ribonucleoprotein)
- NPTX2 (neuronal pentraxin 2)
- PAK1IP1 (PAK1 interacting protein 1)
- PBX1 (PBX homeobox 1)
- PDLIM3 (PDZ and LIM domain 3)
- PDLIM5 (PDZ and LIM domain 5)
- PHGDH (phosphoglycerate dehydrogenase)
- PLN (phospholamban)
- PLS1 (plastin 1)
- PPP1R3C (protein phosphatase 1 regulatory subunit 3C)
- RGS2 (regulator of G protein signaling 2)
- RHOB (ras homolog family member B)
- SCARB1 (scavenger receptor class B member 1)
- SCD (stearoyl-CoA desaturase)
- SELENOP (selenoprotein P)
- SQLE (squalene epoxidase)
- STEAP1 (STEAP family member 1)
- SYBU (syntabulin)
- SYNCRIP (synaptotagmin binding cytoplasmic RNA interacting protein)
- TFAM (transcription factor A, mitochondrial)
- TSEN2 (tRNA splicing endonuclease subunit 2)
- TSPAN8 (tetraspanin 8)
